Organism: Homo sapiens
Source: Enrichr library LINCS L1000 Chem Pert
Set type: genes differentially expressed after treatment with a drug or compound
Resource: https://clue.io/

Up-regulated or higher (29):
BAG3, CCL4, CCL5, CDC42EP4, DKK1, DNAJB1, DUSP2, GABRP, GNLY, GZMA, HLA-DQA1, HSPA1A, HSPA6, HSPA8, HSPB8, IER5, IL2RB, KRT19, MAPK1IP1L, MMP7, NKG7, PDE4B, RARRES1, RGS1, RUNX3,
S100P, SIK1, SLC5A6, XCL1

Down-regulated or lower (7):
- CHIC2 (cysteine rich hydrophobic domain 2)
- FABP4 (fatty acid binding protein 4)
- FST (follistatin)
- NREP (neuronal regeneration related protein)
- SDC2 (syndecan 2)
- SELENOP (selenoprotein P)
- SPP1 (secreted phosphoprotein 1)

Gene set: LJP005 BT20 3H-NVP-AUY922-0.04
